Set: CAG Length-Dependent Genes In 10 Mon Mouse Cortex PMID26900923
Species: Mus musculus
Database: Enrichr library HDSigDB Mouse 2021
Study: PMID:26900923
Set type: gene signatures collected for Huntington's disease research
Resource: https://www.hdinhd.org/

Genes (1537):
Abca1, Abca2, Abca7, Abcd4, Abhd3, Abhd6, Abl1, Ablim2, Abr, Acaa2, Acat2, Acot7, Acox3, Acrbp, Acsbg1, Acsl3, Acsl6, Acss1, Acss2, Acta1, Actr1b, Acvr1c, Acy3, Ada, Adam18,
Adam23, Adam33, Adam8, Adamts13, Adamts20, Adamtsl2, Adarb1, Adcy2, Adcy3, Adcyap1, Adgrb3, Adgrg2, Adhfe1, Adnp, Afap1l1, Aff4, Afmid, Aga, Agmat, Agpat5, Agt, Ahcyl1, Aifm3, Aim2, Ak2,
Ak5, Akap5, Akt2, Aldh1l1, Aldh1l2, Aldh3b2, Aldh7a1, Aldoc, Allc, Alox12b, Aloxe3, Ambra1, Amfr, Amt, Anapc1, Anapc2, Anapc5, Angptl2, Ankfy1, Ankrd13a, Ankrd13b, Ankrd23, Ankrd27, Ankrd35, Ankrd44,
Ankrd63, Anln, Antxr2, Anxa5, Ap1g2, Ap1m1, Ap1s1, Ap3s1, Apln, Aplp2, Apod, Apoe, Apoo, Arfgap3, Arhgap10, Arhgap4, Arhgef10, Arhgef15, Arhgef25, Arhgef39, Arid5b, Arl10, Arl4c, Arl5c, Armcx1,
Armcx4, Armcx5, Arpp19, Arpp21, Arr3, Arrdc1, Arrdc2, Arsb, Asah1, Asl, Aspg, Asprv1, Asrgl1, Asxl3, Atad2, Atad2b, Atat1, Atg12, Atg2b, Atg9b, Atl3, Atp10b, Atp11a, Atp1a2, Atp1b2,
Atp1b3, Atp2b2, Atp6v0a1, Atp6v1c2, Atpsckmt, Atxn1l, Atxn7l1, Avp, B4galt5, Baalc, Bag1, Bag2, Baiap2, Bap1, Batf3, Baz1a, Bbx, Bcan, Bckdhb, Bcl2l11, Bean1, Bex6, Bfsp1, Bfsp2, Bmp1,
Bnip5, Bok, Bpifb4, Brip1, Brk1, Brms1, Brwd1, Btbd10, Btbd17, Bub3, C2cd4c, C4b, C7, Cables1, Cables2, Cabp1, Cacng3, Cadm3, Cadps, Calm1, Calm3, Camk2a, Camk2b, Camk2n1, Camkk1,
Camkk2, Camkv, Cap2, Capn10, Capn12, Capn5, Carhsp1, Cartpt, Cat, Catip, Cav2, Cavin3, Cblb, Cbr3, Cbx4, Cbx8, Ccdc136, Ccdc171, Ccdc190, Ccdc27, Ccdc3, Ccdc71, Ccdc71l, Ccdc85a, Ccdc90b,
Cckbr, Ccn2, Ccng1, Cd164l2, Cd302, Cd4, Cd6, Cd82, Cdc45, Cdh10, Cdh15, Cdh18, Cdh2, Cdh22, Cdh24, Cdh4, Cdh7, Cdh8, Cdk16, Cdk5r1, Cdkl3, Cdkn1c, Cdyl, Cenpl, Cenpw,
Cep120, Cep135, Cep152, Cep164, Cep170, Cep83, Cerox1, Cert1, Cfap206, Cfap300, Cfap57, Cfap69, Chd3, Chdh, Chek1, Chga, Chgb, Chl1, Chml, Chn1, Chrdl1, Chrm3, Chrna10, Chrna4, Chrnb2,
Chst1, Chst11, Chst2, Chtf18, Ciao3, Cidea, Cilk1, Cinp, Cited2, Clcn1, Clcn6, Clcn7, Cldn14, Clec11a, Clec18a, Clip3, Clk3, Clpb, Clu, Clvs2, Cmbl, Cmc2, Cnga2, Cnnm3, Cntfr,
Cntn6, Coa8, Cog1, Cog5, Col12a1, Col17a1, Col20a1, Col5a3, Col6a2, Copg2, Cops7b, Coq8b, Coro1c, Coro7, Cpe, Cplx2, Cplx3, Cpne2, Cpne5, Cpne8, Cpne9, Cpox, Cr1l, Cracd, Cracdl,
Crhbp, Crip2, Crmp1, Crot, Crybb3, Csdc2, Csf1, Csmd3, Csrnp3, Cst3, Ctsd, Ctxn1, Cx3cl1, Cxcl14, Cxxc4, Cxxc5, Cyb5b, Cyb5r2, Cyb5r4, Cybc1, Cyp27a1, Cyp46a1, Cyp4x1, Cyth1, Dab1,
Daglb, Dazap2, Dbndd1, Dbx2, Dcbld2, Dcc, Dcdc2b, Dcdc2c, Dclk1, Dclk2, Dcxr, Ddah1, Ddb1, Ddhd1, Ddhd2, Ddit3, Ddit4l, Ddn, Ddx25, Ddx3x, Ddx5, Def8, Dennd1a, Dennd4a, Depp1,
Desi1, Dgat2l6, Dgka, Dgkb, Dgkd, Dgke, Dgkz, Dhcr7, Dhrs1, Dhrs3, Dhx37, Dio3, Diras2, Dis3l2, Disp2, Dixdc1, Dkkl1, Dlec1, Dlg4, Dlgap1, Dlx4, Dmp1, Dmpk, Dmtf1, Dnai1,
Dnai4, Dnajc10, Dnajc14, Dnajc27, Dnajc6, Dnase1l1, Dock9, Dok3, Dpp10, Dpy19l1, Dpysl3, Dpysl5, Drc11l, Drc3, Drc4, Dubr, Dusp13, Dusp14, Dusp18, Dusp7, E2f5, Echdc2, Eda2r, Edem1, Edil3,
Ednrb, Efhc2, Efhd1, Efhd2, Efnb2, Egln1, Ehbp1, Eipr1, Elac1, Elavl3, Ell3, Eloa, Elovl1, Elovl7, Emc3, Emd, Emilin2, Eml1, En2, Enc1, Enho, Enkur, Enox2, Enpp3, Enpp6,
Entpd2, Epc1, Epha10, Epha4, Ephx1, Ephx2, Epm2a, Epop, Epor, Eps8, Erap1, Erbb2, Erc2, Ercc3, Erfe, Ern2, Espnl, Etnk2, Etv1, Eva1a, Evc, Evc2, Evi2a, Ewsr1, Exoc2,
Exoc7, Extl1, Eya4, F8, Fads1, Fads2, Fah, Fahd1, Fahd2a, Fam107a, Fam117b, Fam120c, Fam124a, Fam13c, Fam149a, Fam163a, Fam174c, Fam184b, Fam219b, Fam24b, Fam43a, Fam53c, Fam81a, Fancc, Fancd2,
Farp1, Fat1, Fat4, Fbn1, Fbxl5, Fbxo21, Fbxw7, Fdft1, Fech, Fem1a, Fermt2, Fgd3, Fgf1, Fgf10, Fgf3, Fgf9, Fgfr3, Fgfr4, Fgfrl1, Fhod3, Fibin, Fjx1, Fkbp14, Fkbp1b, Fkbp2,
Flii, Flnc, Flot2, Fndc3b, Fnip2, Folh1, Foxm1, Foxo4, Fpgt, Fry, Frzb, Fsbp, Fth1, Fto, Fundc2, Fus, Fut8, Fut9, Fxyd1, Fxyd5, Gab2, Gabbr1, Gabrd, Gak, Gal3st3,
Galnt6, Gart, Gbx2, Gclc, Gcnt4, Gdf10, Gdi1, Gdpd5, Gfra2, Gfy, Gga2, Ghr, Gid4, Gja1, Gjb1, Gldc, Glipr2, Glra3, Glt8d2, Glud1, Glul, Gm2a, Gna11, Gnal, Gnao1,
Gne, Gng11, Gng4, Gnptab, Gns, Golga2, Golm1, Golt1a, Gosr1, Got1, Gpatch2l, Gpcpd1, Gpd1, Gpd1l, Gpd2, Gpm6b, Gpr153, Gpr37l1, Gpr83, Gpr85, Gprasp1, Gprasp2, Gpx6, Gria3, Grid2,
Grin2c, Grk4, Grk6, Grm3, Grm4, Gsg1l, Gsta13, Gstcd, Gstm2, Gucy1a1, H2az2, Habp4, Hace1, Hapln1, Hapln4, Haus3, Hcn3, Hddc3, Herc6, Hey1, Hgsnat, Hhip, Higd1a, Hipk4, Hira,
Hjv, Hk1, Hlf, Hmg20a, Hnrnpl, Hnrnpr, Hook2, Hopx, Hp1bp3, Hpcal1, Hpn, Hras, Hrh3, Hrk, Hsdl1, Hspa1a, Hspa1b, Hspb3, Htr5a, Htra1, Htt, Iah1, Ifit2, Ift20, Ift56,
Igfn1, Igsf10, Igsf11, Igsf9, Igsf9b, Il10rb, Il12rb1, Il17b, Il17rb, Il33, Inf2, Inhba, Inpp1, Insl5, Insm1, Ints7, Ipcef1, Ipo13, Irf7, Isca1, Islr2, Isoc1, Isy1, Isyna1, Itga10,
Itga11, Itga9, Itgb4, Itih3, Itk, Itpa, Itpka, Itpkb, Itprid1, Jakmip1, Jakmip3, Jdp2, Josd1, Jph4, Jsrp1, Kalrn, Kansl1, Kash5, Kat5, Kcna1, Kcnc1, Kcnc3, Kcnh4, Kcnip2, Kcnip3,
Kcnj10, Kcnj16, Kcnj5, Kcnj9, Kcnk1, Kcnk13, Kcnk4, Kcnq1ot1, Kcns2, Kcnv1, Kctd1, Kctd15, Kctd17, Kctd4, Kidins220, Kif16b, Kif17, Kif1a, Kif22, Kif23, Kif3c, Kif5c, Kiss1, Kiss1r, Kiz,
Klc1, Klhdc7a, Klhl1, Klhl5, Kmt5b, Kptn, L1cam, Lad1, Lama2, Lama4, Lamp5, Large1, Lbhd2, Lcat, Lcp1, Lctl, Ldhb, Ldhd, Lemd1, Letm2, Lgals8, Lgi4, Lhfpl2, Limd2, Lin28b,
Lin37, Lin7b, Lingo1, Lingo3, Lipg, Lix1, Lmo1, Lpl, Lratd1, Lrig1, Lrig2, Lrp1b, Lrrc32, Lrrc74b, Lrrn1, Lrrn3, Lrtm2, Luzp2, Lxn, Ly6d, Lynx1, Macir, Macrod1, Maf, Maf1,
Maged2, Magee1, Mal, Mamld1, Man1b1, Man1c1, Map4k4, Map6d1, Mapk12, Mapk4, Mapk6, Mapk8ip2, Marchf1, Marchf8, Marcks, Mas1, Masp1, Mast1, Mat2b, Matn2, Mcmbp, Mctp1, Mctp2, Mcts1, Mdfic2,
Mdga1, Mecp2, Med12, Med23, Med8, Med9, Megf11, Mei1, Meis1, Mertk, Met, Metrn, Metrnl, Mettl17, Mfap3l, Mfge8, Mfsd6, Mgll, Mgrn1, Mid2, Mideas, Mien1, Miga1, Mir100hg, Mir22hg,
Mlc1, Mlh3, Mmd2, Mme, Mmp15, Mmp17, Mnt, Mob3b, Moxd1, Mreg, Mri1, Mrps14, Ms4a1, Msantd1, Msh2, Mslnl, Msmo1, Mst1, Mt3, Mta3, Mtdh, Mtpn, Mtss2, Mturn, Mx2,
Mxra7, Mybl1, Mybpc1, Mybpc3, Myh1, Myh2, Myh4, Myh6, Myh7, Myl4, Myl6b, Mynn, Myo16, Myo1a, Myo1c, Myo1e, Myo1h, Myod1, Myom3, Myorg, Myt1, Nacad, Nagk, Nalcn, Nanos2,
Nap1l3, Napa, Narf, Nat8l, Nbea, Nbl1, Ncan, Ncoa1, Ncs1, Nde1, Ndp, Ndrg2, Ndrg3, Necab2, Necab3, Nefm, Nell1, Neo1, Neu2, Nfe2l3, Nfya, Ngef, Niban1, Niban3, Nif3l1,
Nipal3, Nlk, Nlrc3, Nlrp6, Nnat, Nop14, Npat, Npbwr1, Npc1, Nphp1, Npl, Nploc4, Nptn, Nptx2, Npy, Npy5r, Nrn1, Nrn1l, Nrsn1, Nrxn3, Nsdhl, Ntng2, Ntrk3, Ntsr1, Ntsr2,
Nudcd3, Nudt3, Nudt4, Nup133, Nup93, Nupr1, Nutf2, Nxn, Oaf, Obscn, Ocm, Odad3, Odc1, Oga, Olfm1, Olfml2b, Onecut1, Onecut2, Ooep, Oprk1, Osbpl5, Otof, Otop2, Otud7b, Oxsr1,
P2rx7, P4ha3, Pafah1b3, Pak1, Pak6, Palld, Pank1, Paqr7, Parp12, Parp4, Pask, Pax2, Pcdh10, Pcdh11x, Pcdh15, Pcdh9, Pcdha7, Pcdha8, Pcdhb19, Pcdhga10, Pcdhga11, Pcdhga3, Pcdhga9, Pcdhgb6, Pcdhgb7,
Pced1a, Pcp4l1, Pcsk2, Pcsk9, Pcyt1b, Pdap1, Pde1c, Pde8b, Pdia5, Pdp1, Pdzrn4, Peg13, Penk, Per3, Pfkl, Pgam2, Pgbd5, Phactr4, Phc1, Phf2, Phf20, Phkg1, Phlda3, Phtf1, Phtf2,
Pid1, Pik3cd, Pik3r4, Pim1, Pin1rt1, Pip5k1b, Pip5kl1, Pitpnc1, Piwil2, Pkd1l3, Pkd2, Pkd2l1, Pkhd1l1, Pkig, Pkp1, Pla2g4b, Pla2g5, Pla2g7, Plagl2, Plb1, Plcb1, Plch1, Pld2, Pld3, Plekha2,
Plekhg4, Plekhm3, Plekhn1, Plekho1, Plekho2, Plk5, Plpp2, Plpp3, Plpp6, Plxnb3, Plxnd1, Pm20d2, Pmepa1, Pml, Pmp22, Pnma3, Pnrc2, Pofut1, Pogz, Pole, Poln, Polr2a, Polr2j, Polr3b, Pop5,
Pou4f1, Ppara, Ppef1, Ppm1h, Ppme1, Ppp1r14c, Ppp1r15a, Ppp1r1a, Ppp1r1b, Ppp1r36, Ppp1r37, Ppp1r9b, Ppp3ca, Ppp3r1, Ppp4r4, Ppp6r1, Pradc1, Prcd, Prdm8, Prdx6, Prkacb, Prkar1b, Prkca, Prkcb, Prkce,
Prkcq, Prkdc, Prkg2, Prmt8, Proser1, Prpsap1, Prr5l, Prrg1, Prrt2, Prss16, Prss23, Prune2, Prxl2a, Prxl2b, Psat1, Psmb8, Psmd1, Psme1, Ptch2, Ptdss2, Ptgdr2, Ptn, Ptpa, Ptpdc1, Ptpn20,
Ptpn5, Ptprn2, Pttg1ip, Pycard, Qdpr, Qrfpr, Qsox1, R3hdm1, Rab11fip5, Rab40b, Rab5b, Rabgap1, Rad18, Rad21, Raf1, Ralbp1, Raly, Ramp1, Ranbp17, Rapgef1, Rapgef6, Rapgefl1, Rasa4, Rasd1, Rasd2,
Rasgef1b, Rasgef1c, Rasgrf1, Rasgrf2, Rasgrp1, Rasgrp2, Rasl10a, Rasl10b, Rbfox1, Rbfox3, Rbm12, Rbms1, Rbp1, Rbp4, Rbpj, Rc3h2, Rcbtb2, Rcc1, Rd3, Rdh10, Rdx, Rfc5, Rffl, Rflnb, Rgl1,
Rgmb, Rgs10, Rgs12, Rgs13, Rgs20, Rgs4, Rgs7, Rgs8, Rgsl1, Rhbdd1, Rhobtb2, Rhou, Ric8a, Rida, Rilpl1, Rimklb, Rin1, Riok1, Rit2, Rlim, Rnaseh2b, Rnasel, Rnf115, Rnf130, Rnf180,
Rnf31, Robo2, Rpa3, Rph3a, Rpl23a, Rpl27a, Rpp14, Rps6ka2, Rragd, Rreb1, Rrm1, Rrp15, Rspo2, Rspo3, Rtkn2, Rtn4rl1, Rubcn, Rufy3, Rxfp2, Ryr1, S100a1, S1pr1, S1pr3, Samd14, Sap30l,
Saraf, Sardh, Sat2, Satb1, Sav1, Sbf2, Sbno1, Scaper, Scart1, Scg3, Scg5, Schip1, Scn1b, Scn4b, Scn5a, Scn7a, Scrn1, Scrn3, Scube1, Sdf2l1, Sdf4, Sebox, Sec14l1, Sec14l2, Sec61a1,
Selenow, Sema3a, Sema3e, Sema3f, Sema4a, Sema4d, Sema5b, Sema6a, Sema7a, Senp1, Sephs1, Septin5, Septin7, Serf2, Serpine2, Serpinh1, Sertad2, Sertm1, Sf3b3, Sfmbt2, Sfn, Sfrp1, Sfrp5, Sfxn5, Sgsh,
Sh2d5, Sh3bgr, Sh3bp1, Sh3tc2, Sh3yl1, Shisa4, Sipa1l1, Sirpa, Sirt1, Skap2, Sla2, Slamf8, Slc14a1, Slc15a2, Slc16a4, Slc16a6, Slc17a7, Slc19a3, Slc1a2, Slc1a3, Slc1a6, Slc22a1, Slc23a3, Slc25a18, Slc25a34,
Slc25a37, Slc25a41, Slc26a11, Slc27a3, Slc28a1, Slc2a9, Slc30a2, Slc30a3, Slc35c1, Slc38a1, Slc38a3, Slc39a10, Slc39a12, Slc39a2, Slc44a2, Slc45a3, Slc4a11, Slc4a4, Slc6a11, Slc6a15, Slc7a10, Slc7a4, Slc7a8, Slc9a5, Slco1c1,
Slitrk3, Slitrk5, Smarcd3, Smc1a, Smc2, Smim10l1, Smoc1, Smoc2, Smox, Smpd4, Smpdl3a, Smyd3, Smyd4, Snap25, Snd1, Snw1, Snx11, Snx12, Snx4, Sorbs2, Sorcs3, Sort1, Sowaha, Spa17, Spag5,
Sparcl1, Spata16, Spcs3, Sphkap, Spock3, Spp2, Spsb1, Srsf1, Srsf12, Ss18l1, Ssc5d, Sst, Sstr1, St3gal4, St6galnac4, Stac2, Stac3, Stam2, Stard10, Stard3, Stard8, Stat6, Stil, Stim1, Stimate,
Stk26, Stk32c, Strn, Stxbp2, Sulf1, Susd2, Suv39h1, Sv2a, Sync, Syne4, Synpo, Synpr, Syt10, Syt12, Sytl1, Tada2b, Taf4b, Tafa1, Tal1, Tamalin, Tank, Taok3, Tatdn2, Tbata, Tbc1d2,
Tbc1d20, Tbc1d22a, Tbc1d22b, Tbc1d2b, Tbce, Tbkbp1, Tcap, Tcerg1, Tcf12, Tcf7, Tcp11l2, Tctn2, Telo2, Terf1, Tesc, Tet2, Tfr2, Tgm3, Tgs1, Thap1, Thbs2, Them6, Thpo, Thrsp, Thsd7a,
Thsd7b, Timm22, Timp4, Tjp2, Tlcd1, Tlcd4, Tlk1, Tll2, Tm6sf2, Tm7sf3, Tmc3, Tmc4, Tmcc3, Tmeff2, Tmem114, Tmem131l, Tmem132e, Tmem141, Tmem14a, Tmem14c, Tmem165, Tmem171, Tmem176a, Tmem192, Tmem196,
Tmem200c, Tmem210, Tmem231, Tmem234, Tmem25, Tmem268, Tmem278, Tmem40, Tmem43, Tmem47, Tmem63c, Tmem8b, Tmem91, Tmem97, Tmprss5, Tmprss6, Tmprss7, Tnfrsf13c, Tnfrsf4, Tnfrsf8, Tnnc1, Tnni1, Tob2, Top3a, Tph2,
Tpk1, Tpm1, Tppp, Tprn, Tpx2, Traf6, Traip, Trak2, Tril, Trim32, Trim37, Trim54, Trim8, Trim9, Trip10, Trip12, Trmt2b, Trnau1ap, Tro, Trpc1, Trpc6, Trpv2, Trub2, Tsnax, Tspan11,
Tspan12, Tspan18, Tspan2, Tspan33, Tspan5, Tspan7, Tspyl4, Tspyl5, Tst, Ttc14, Ttc17, Ttc4, Ttc7b, Ttc9, Ttc9b, Ttl, Ttll11, Ttll3, Ttpa, Ttyh1, Ttyh3, Tuba8, Tubb2b, Twf2, Tyro3,
Tyw5, Uba1, Ube2g2, Ube2o, Ube2ql1, Ubtf, Unc13d, Usp11, Usp25, Usp47, Usp48, Vamp1, Vash1, Vasp, Vat1l, Vdr, Vhl, Vip, Vps11, Vps35l, Vps8, Vsig2, Vsnl1, Vwa1, Wdr59,
Wdr62, Wdsub1, Wfdc3, Wfs1, Wipf3, Wiz, Wnk4, Wnt10b, Wnt3, Wnt7b, Wsb2, Wt1, Wwc1, Wwp2, Xaf1, Xk, Xpa, Xpo6, Xrra1, Yap1, Yipf1, Ywhah, Zbtb1, Zbtb39, Zbtb4,
Zbtb7c, Zcchc12, Zcchc14, Zfand2a, Zfhx4, Zfp28, Zfpm1, Zglp1, Zhx1, Zmpste24, Zmynd8, Zscan18
